# CPC001 VCAP 24H-kn-62-10.0

Organism: Homo sapiens
Source: Enrichr library LINCS L1000 Chem Pert
Set type: genes differentially expressed after treatment with a drug or compound
Resource: https://clue.io/

Up-regulated or higher (17):
- CDC25B (cell division cycle 25B)
- GOSR1 (golgi SNAP receptor complex member 1)
- AHNAK (AHNAK nucleoprotein)
- CCL5 (C-C motif chemokine ligand 5)
- ARHGEF7 (Rho guanine nucleotide exchange factor 7)
- DSG2 (desmoglein 2)
- ARHGAP28 (Rho GTPase activating protein 28)
- BATF (basic leucine zipper ATF-like transcription factor)
- CASP6 (caspase 6)
- CDK2 (cyclin dependent kinase 2)
- CA12 (carbonic anhydrase 12)
- CRLF2 (cytokine receptor like factor 2)
- DNAJC9 (DnaJ heat shock protein family (Hsp40) member C9)
- AURKA (aurora kinase A)
- EHMT1 (euchromatic histone lysine methyltransferase 1)
- SLC25A46 (solute carrier family 25 member 46)
- GDI2 (GDP dissociation inhibitor 2)

Down-regulated or lower (9):
ADCYAP1, ALDOA, CCND2, HSPG2, INPP5D, MAPKBP1, PHC1, PUS7L, WASHC3
